Organism: Homo sapiens
Source: Harmonizome dataset LINCS L1000 CMAP Signatures of Differentially Expressed Genes for Small Molecules
Set type: small molecule perturbation
Association: gene-small molecule associations by differential expression of gene following small molecule perturbation
Measurement: gene expression by L1000 assay

Increased expression (61):
1060P11.3, AARS1, AIM2, AKR1B10, ARHGEF2, ASNS, ATF4, ATP10B, BTN3A2, CBS, CLGN, CRISP3, CTSS, CXCL13, DDIT4, EIF4EBP1, FGA, FGB, FGG, GARS1, GCLC, GPX2, HAMP, HLA-DQA1, IGFBP1,
IGKC, ITGA6, LIMCH1, MAOA, MTHFD2, MYH10, MYO10, NUPR1, OSBPL9, P2RX5, PDCD4, PDE10A, PFN2, PHGDH, PLAAT4, PLAC8, PPM1H, PSAT1, PTX3, S100P, SCARB2, SEL1L3, SELENBP1, SHMT2, SLC7A11,
SOX10, SPINK1, SULT1A1, TES, TPD52, TRAF5, TXNIP, UGDH, WARS1, XPOT, YARS1

Decreased expression (46):
- ADIRF (adipogenesis regulatory factor)
- BID (BH3 interacting domain death agonist)
- CA2 (carbonic anhydrase 2)
- CADM1 (cell adhesion molecule 1)
- CCN1 (cellular communication network factor 1)
- CD24 (CD24 molecule)
- CD93 (CD93 molecule)
- CDC42 (cell division cycle 42)
- CLU (clusterin)
- COL18A1 (collagen type XVIII alpha 1 chain)
- COL1A1 (collagen type I alpha 1 chain)
- COL1A2 (collagen type I alpha 2 chain)
- DPYSL2 (dihydropyrimidinase like 2)
- FDFT1 (farnesyl-diphosphate farnesyltransferase 1)
- FGF13 (fibroblast growth factor 13)
- GATM (glycine amidinotransferase)
- GJA1 (gap junction protein alpha 1)
- GSN (gelsolin)
- HMGCS1 (3-hydroxy-3-methylglutaryl-CoA synthase 1)
- HSPA1A (heat shock protein family A (Hsp70) member 1A)
- ID2 (inhibitor of DNA binding 2)
- IFIT1 (interferon induced protein with tetratricopeptide repeats 1)
- IGFBP6 (insulin like growth factor binding protein 6)
- LAMP5 (lysosome associated membrane protein 5)
- LGALS1 (galectin 1)
- MKNK1 (MAPK interacting serine/threonine kinase 1)
- MLLT11 (MLLT11 transcription factor 7 cofactor)
- MT1E (metallothionein 1E)
- NETO2 (neuropilin and tolloid like 2)
- NKX3-1 (NK3 homeobox 1)
- S100A2 (S100 calcium binding protein A2)
- S100A4 (S100 calcium binding protein A4)
- S100A6 (S100 calcium binding protein A6)
- S100A8 (S100 calcium binding protein A8)
- SCGB1D2 (secretoglobin family 1D member 2)
- SCGB2A1 (secretoglobin family 2A member 1)
- SFN (stratifin)
- SFRP4 (secreted frizzled related protein 4)
- SGCB (sarcoglycan beta)
- SLC1A1 (solute carrier family 1 member 1)
- SLC25A1 (solute carrier family 25 member 1)
- SOX4 (SRY-box transcription factor 4)
- SOX9 (SRY-box transcription factor 9)
- SQLE (squalene epoxidase)
- TMEM97 (transmembrane protein 97)
- TUBA1A (tubulin alpha 1a)

Gene list: BRD-K08799216_pelitinib_HEPG2_24_h_1.11_um
